Gene set: Prestwick-682-6638
Species: Homo sapiens
Database: Harmonizome dataset CMAP Signatures of Differentially Expressed Genes for Small Molecules
Set type: small molecule perturbation
Association: gene-small molecule associations by differential expression of gene following small molecule perturbation
Measurement: gene expression by microarray

Increased expression (100):
ALDOB, PARP8, FGFR2, HMHB1, SCUBE3, KLF1, CDH6, ESR1, NDUFB7, RGS6, ATF7IP, PAK4, NXF2, RGR, SIGLEC8, HABP4, POU1F1, OSGIN2, ATP6V1G2, WNT1, UPK3B, LRRN3, HFE, CNN1, PKD2L2,
CRHR2, CHI3L2, CD58, RGS12, HSPB6, ZNF484, CHI3L1, H2BC14, NRXN3, OLFM4, ABAT, LMX1B, C3AR1, PECAM1, A2M, KLF13, CYTH1, FCMR, IGHA1, SNN, THPO, MED25, NRF1, LLGL1, NAALAD2,
MPZ, SLC7A8, TACR1, SFTPA2, GNL3LP1, PRSS50, ADAM23, SCN2B, FRMD4B, DUSP2, CAVIN1, CSHL1, SSX1, KLK13, TMPRSS4, AMACR, GAS7, A1CF, NUP88, SNTB1, CAMK2B, RPLP2, IGHD, SYT13, PPIL2,
PEX3, PRIM2, INPP4A, KCNN1, MTMR3, BEX1, NPIPB3, HMG20B, TCF12, CACNG5, B3GAT1, PTPN12, UAP1L1, TTC12, KIR2DL5A, UCP1, ACVRL1, MMP16, NMUR1, PCDHB3, PEX26, CYP2E1, GPR135, OAS1, PCK1

Decreased expression (100):
- PICK1 (protein interacting with PRKCA 1)
- TPCN1 (two pore segment channel 1)
- H2AC15 (H2A clustered histone 15)
- NPFFR1 (neuropeptide FF receptor 1)
- TNFRSF13B (TNF receptor superfamily member 13B)
- FANCC (FA complementation group C)
- THRAP3 (thyroid hormone receptor associated protein 3)
- TMC6 (transmembrane channel like 6)
- MLYCD (malonyl-CoA decarboxylase)
- KLF2 (KLF transcription factor 2)
- KIAA0319L (KIAA0319 like)
- IRF2BP1 (interferon regulatory factor 2 binding protein 1)
- ZNF286A (zinc finger protein 286A)
- TRPM4 (transient receptor potential cation channel subfamily M member 4)
- SENP2 (SUMO specific peptidase 2)
- ZNF549 (zinc finger protein 549)
- BEX4 (brain expressed X-linked 4)
- TMEM131L (transmembrane 131 like)
- CLBA1 (clathrin binding box of aftiphilin containing 1)
- FUT1 (fucosyltransferase 1 (H blood group))
- RTL10 (retrotransposon Gag like 10)
- ZNF675 (zinc finger protein 675)
- ABCB8 (ATP binding cassette subfamily B member 8)
- CCNO (cyclin O)
- CIDEC (cell death inducing DFFA like effector c)
- TIMM50 (translocase of inner mitochondrial membrane 50)
- ERCC4 (ERCC excision repair 4, endonuclease catalytic subunit)
- CNN2 (calponin 2)
- AMT (aminomethyltransferase)
- SLC37A1 (solute carrier family 37 member 1)
- CWF19L1 (CWF19 like cell cycle control factor 1)
- SEC61A2 (SEC61 translocon subunit alpha 2)
- IKZF5 (IKAROS family zinc finger 5)
- SYCP2 (synaptonemal complex protein 2)
- ACKR3 (atypical chemokine receptor 3)
- XRCC3 (X-ray repair cross complementing 3)
- MAGEA6 (MAGE family member A6)
- TBC1D8B (TBC1 domain family member 8B)
- PID1 (phosphotyrosine interaction domain containing 1)
- WDR62 (WD repeat domain 62)
- PLEKHO2 (pleckstrin homology domain containing O2)
- TRIM16 (tripartite motif containing 16)
- LRRC37A3 (leucine rich repeat containing 37 member A3)
- TUT1 (terminal uridylyl transferase 1, U6 snRNA-specific)
- APH1B (aph-1B gamma-secretase subunit)
- ZNF227 (zinc finger protein 227)
- HDAC5 (histone deacetylase 5)
- POLL (DNA polymerase lambda)
- GLS2 (glutaminase 2)
- BEND5 (BEN domain containing 5)
- FBXO2 (F-box protein 2)
- MDM4 (MDM4 regulator of p53)
- ME3 (malic enzyme 3)
- PRAME (PRAME nuclear receptor transcriptional regulator)
- TAOK1 (TAO kinase 1)
- LIPG (lipase G, endothelial type)
- ZNF652 (zinc finger protein 652)
- TRIM66 (tripartite motif containing 66)
- CTC1 (CST telomere replication complex component 1)
- FBRS (fibrosin)
- ZBTB22 (zinc finger and BTB domain containing 22)
- PLEKHM2 (pleckstrin homology and RUN domain containing M2)
- WDR76 (WD repeat domain 76)
- GINS4 (GINS complex subunit 4)
- ADAMTS3 (ADAM metallopeptidase with thrombospondin type 1 motif 3)
- ADTRP (androgen dependent TFPI regulating protein)
- RAB17 (RAB17, member RAS oncogene family)
- ZNF528 (zinc finger protein 528)
- RIBC2 (RIB43A domain with coiled-coils 2)
- ZNF767P (zinc finger family member 767, pseudogene)
- YJU2 (YJU2 splicing factor homolog)
- GUSBP3 (GUSB pseudogene 3)
- EN2 (engrailed homeobox 2)
- PLA2G4A (phospholipase A2 group IVA)
- PCOLCE (procollagen C-endopeptidase enhancer)
- ERN2 (endoplasmic reticulum to nucleus signaling 2)
- DNAH17 (dynein axonemal heavy chain 17)
- ADGRF1 (adhesion G protein-coupled receptor F1)
- POLR1F (RNA polymerase I subunit F)
- ZNF768 (zinc finger protein 768)
- SMARCD3 (SWI/SNF related BAF chromatin remodeling complex subunit D3)
- P2RY6 (pyrimidinergic receptor P2Y6)
- ABCA7 (ATP binding cassette subfamily A member 7)
- IQSEC2 (IQ motif and Sec7 domain ArfGEF 2)
- HOXA4 (homeobox A4)
- TUBA4B (tubulin alpha 4b)
- KPNA5 (karyopherin subunit alpha 5)
- PAK3 (p21 (RAC1) activated kinase 3)
- PRSS8 (serine protease 8)
- ABHD18 (abhydrolase domain containing 18)
- SNAPC2 (small nuclear RNA activating complex polypeptide 2)
- GRAMD1C (GRAM domain containing 1C)
- DDN (dendrin)
- RMND1 (required for meiotic nuclear division 1 homolog)
- PLD2 (phospholipase D2)
- ZNF611 (zinc finger protein 611)
- DEF6 (DEF6 guanine nucleotide exchange factor)
- XYLT2 (xylosyltransferase 2)
- NT5M (5',3'-nucleotidase, mitochondrial)
- MFSD12 (major facilitator superfamily domain containing 12)
